Jmjd6 (DataSet_11_306)
Mus musculus, KnockTF

Method: differential expression after knockdown or knockout of a transcription factor or cofactor; direction is not given

Most changed genes, in the source's order (500):
Syce1, Cd300c, Sult5a1, Ptchd1, Capn11, Mrc2, Cd200r2, Acsl6, Dll1, Fendrr, Muc4, Cdh12, Tprg1, T, Pklr, Ccnb1ip1, Krt4, Gm14827, Pdc, Gm14137, Siglecl2, Or7a37, Sphk1, Fgf10, Tnfsf15,
Cldn13, Thbs1, Pgr, 1700028I16Rik, Or1e36-ps1, Cap2, Rgr, Gbp11, Gprin2, Clec4b2, Rlbp1, Wdr93, Gm19589, Cdc50b, Or5m11, S100a3, Cxcl5, Ccl24, Cntnap2, Ppp2r2b, Epx, Slc19a3, Acss3, Ifnlr1, Add2,
Vmn2r79, Or10d3, Gm5833, Drc5, Mc2r, Adcy10, Cel, Myt1, Tmprss11a, 1700001J03Rik, Ankk1, Tsx, Klhl34, 2410018L13Rik, Bace2, Creb5, F13b, Crhbp, Dsc1, Sh3tc2, Smtnl1, Pon1, Nlrp4c, Izumo1, H2-T3,
Prelp, Prrx1, Rdh1, Vstm2a, Hoxb9, Gm17821, Nek10, Btnl4, 2010106C02Rik, Rem1, Crybb3, Vmn1r45, Tspan11, Ptpn5, Gm5334, Dpysl4, Pgbd5, Plcd1, Slc25a21, Rab3c, Tmt1a3, Zg16, Ankmy1, Nts, Or6c66,
Timd7-ps, Mslnl, Kcnh8, Pcdhb15, Mro, 4930412B13Rik, Slc13a3, Usp13, Ccdc24, Fam43b, Tnfrsf9, Tacr1, Atp2b2, Ninj2, Trhr2, Mmp8, Hcrtr2, Htr1b, Tktl1, Vsig4, Ttbk1, Cdr2, Nmur1, Ackr5, A330102I10Rik,
Frrs1l, Shisa9, Slc4a3, Or2y1g, Adamts2, Hic1, Gcgr, Mak, Nfatc4, Pcdh8, Cyp2d11, Olig1, E030044B06Rik, Angpt4, Actl10, Zfp334, 4930529C04Rik, Prr9, 1700061I17Rik, Mir302d, Oog4, Csn1s2b, Irs3, Nobox, Vax2,
Vmn1r51, Oxtr, Timp4, Styk1, Vmn1r69, Bsph1, Lrp3, Irx5, Vstm5, Abcg4, Irs4, Nipal1, Gm5420, Trp63, Ccdc136, Cyp26b1, Moxd2, Gbp4, Prokr2, Nxpe2, Sh2d4a, St18, Gm4956, Ecel1, Gprc6a,
Madcam1, Gm20758, Mir744, Tcap, Krt25, F730043M19Rik, Sftpa1, Cdh10, Gm20740, Zpld1, Fpr3, Cntnap5c, Pepf, 1700061F12Rik, Gm13547, Gltd3, Rbpjl, Wfdc3, Stmn3, Pax5, 1700029M20Rik, Slc45a1, Gm19757, Fut2b, Or10a4,
Hsd11b2, 1810019D21Rik, Tmed6, Chrna5, Cnksr2, Atp1b2, Tmem217, Ablim2, Ccdc177, Cyp2s1, Serpina3b, Slc7a14, Dnase2b, 1700042G15Rik, Rasgef1a, Mrgpra9, Hepacam2, Akr1b8, Pigz, Prg2, Zfp345, Nmnat2, Pcdh15, Cfap144, Epn2,
Serpinf2, C630031E19Rik, Tmem63c, Kcnk10, Ckmt2, Prss52, 1700108F19Rik, 4930430F21Rik, Tspyl5, Gsdmc4, Tbx1, Epha6, Kcne2, Ephx3, Ly6g5c, Myoz3, Cyp2c53-ps, 4921504E06Rik, Or1j13, Or4c10, AU015228, Gm10714, Fabp12, Gm1527, Pcdh18,
Serpini2, Flg2, Adam30, Or13c7c, Aldoart1, Gm13283, Edn2, Ciroz, Mmel1, Tmem52, Gckr, Trpv5, Nlrp4b, Vmn1r84, Sycp1-ps1, Slc7a9, Ntrk3, Vmn2r74, Folr1, Chrna10, Abca16, Atp4b, Frem3, Marveld3, Or8b56,
Gramd2a, Gcnt3, Clec3b, Kcne5, Shroom2, Kel, Ltbp1, Omg, Arhgap42, Prf1, Kcnk2, Samd5, Tgm5, Ankar, Stc2, Krtap1-5, Eml1, Lrtm1, Cma1, Gucy1b2, Npr3, Efna5, Pappa, Gm13003, Tnfrsf25,
Vmn2r59, Arnt2, Mmp12, Or6c68, Pcdhb20, Gbp6, H2-Q7, Flrt2, Pgf, 4933413J09Rik, Gata3os, Ndrg4, Kcnd3, C1qtnf4, Strip2, Syn2, Dazl, Evc2, Prnd, 9030624G23Rik, Ca1, Creg2, Serpinb2, Sctr, Mir181b-1,
Gm4847, Camk1g, Raet1d, Eya4, Mirlet7i, Rdh16, Efemp1, Or1ad8, Kcnj12, Or3a1d, Or1d2, Tmem132e, Gm11544, Ppp1r27, Gdf7, 1700030C10Rik, Zdhhc11, Hcn1, Dusp13, Il17rd, Sh2d4b, Ednrb, Mroh2b, Baiap2l2, Amhr2,
Gm5766, Mir484, Hunk, Vmn2r107, Syngr3, Pou5f1, Mog, Pcdhb2, Megf10, Slc6a7, Glyat, Wnt8b, Gm13889, Or4k50, Duox1, Cdh26, 1110015O18Rik, Fgf2, Gja5, Gipc2, Cngb3, Cyp4x1, E330017L17Rik, Il22ra1, Cda,
Otop1, 9130230L23Rik, Gm19583, Cxcl3, Sparcl1, Vmn2r11, Asphd2, Wscd2, Rnft2, Rxfp2, Tmem139, Klk11, Klk1b26, Kcnj14, Or51a43, Utf1, Defb12, Defb1, Trim60, Best2, Ces2b, Plekhg4, Or7g33, Gm7244, Sema3b,
Tbx22, Tasl2, Nup62cl, Chrdl1, Grtp1, Alox5, Slc38a5, Rassf8, Rnd1, Cdr2l, Ank1, Rtp1, Cldn8, Mt2, Tbx19, Kcnj9, Slfn4, Nags, Cbln2, Cyp2c55, 5031426D15Rik, A730036I17Rik, Tsga13, Snord88a, Slc17a8,
Prss50, Tmem151b, Mmp16, Ednra, Capn6, Spp2, Neu4, Gm4489, Scimp, Nlrp4f, Slc6a3, Gpr20, 1810053B23Rik, Cldn9, Lox, Lrriq4, Cym, Ntng1, Cnksr1, 9330158H04Rik, Slc6a11, Adam20, Zfp791, 1110028F18Rik, Cd3d,
Prtg, Snap91, Gypa, Spata9, Trpc6, 1700010J16Rik, Elfn2, Cdh2, Il33, H2-Q6, Cysltr1, Arxes1, Enpp6, Inhba, Chrm1, 2610528J11Rik, Htra3, Filip1, Gnb3, P2ry4, Rnase10, Zfp503, Pla2r1, Prss40, 9130024F11Rik,
Nyap2, Nckap5, Cntn2, Pappa2, Atp1a4, D030045P18Rik, Slc35f1, D630013N20Rik, Ptprr, Tmt1b, Ankrd48, Or9e1, Wnt3a, Prss38, Spata22, Zfp616, Mir144, Cacng5, Abca8a, Nptx1, Bdkrb2, Btn2a2, Prl7a2, A330033J07Rik, Irx4
